Gene set: Hek 293 Quinolinol B23 GSE130876 1
Species: Homo sapiens
Database: Enrichr library RNAseq Automatic GEO Signatures Human
Study: GSE130876
Set type: genes differentially expressed between conditions of a GEO RNA-seq study

Up-regulated or higher (250):
ABCB1, AC011043.1, AC093838.4, ACTN2, ADRM1, AKAP8L, ALAS1, ALDOA, ALDOC, AMOTL2, ANKRD1, ANXA5, ARCN1, ARG2, ARID3B, ARVCF, ATAD2, ATAD3B, ATF3, ATXN2L, BAIAP2, BAZ1A, BCLAF1, BHLHE40, BNIP3,
BNIP3L, BRAF, BRSK1, BUD23, CAPRIN1, CCNB1IP1, CCNL1, CDC25A, CDC5L, CDC6, CDK5RAP1, CEP295, CHCHD3, CHD2, CHORDC1, CIP2A, CLASRP, CLK1, CLK4, CNBP, CNN3, CNOT10, CNOT3, COPS3, CREB5,
CREBRF, CSRNP1, CTNNAL1, CYCS, DCP1A, DDX1, DDX21, DDX46, DIAPH3, DMTF1, DNAH17, DNAJB2, DNAJC2, DNAJC25, DNMT1, DTNA, DUS3L, DUSP8, E2F1, E2F2, EEA1, EIF3D, EMP3, ENO1, ENO2,
ESCO2, EWSR1, EZH2, FAF1, FAM168B, GABARAPL1, GADD45A, GBE1, GNL2, GTPBP1, HDAC5, HGS, HIVEP2, HK2, HLA-E, HMGCS1, HNRNPL, HNRNPLL, HSPB8, HUS1, IDI1, ILKAP, KCMF1, KDM3A, KDM4B,
KDM6A, KDM6B, KIF2C, KLF6, KMT2A, KPNA4, LDHA, LUC7L, MAD1L1, MAFG, MAFK, MAP2K1, MAP7D1, MARCHF5, MARCHF7, MCM7, MCU, MED15, MELK, MTRF1L, MTRNR2L1, MTRNR2L12, MTRNR2L6, MTRNR2L8, MYBL2,
NAA25, NCAPG, NCAPG2, NDC80, NDRG1, NET1, NFKB1, NFKB2, NFKBIB, NOAZFP, NRBP1, NUSAP1, ODR4, P4HA1, PALLD, PATL1, PDK1, PEA15, PFKFB3, PFKFB4, PFKP, PGK1, PIM3, PLA2G4C, PLOD2,
POLDIP3, POLE, POLR3C, PPP1R15A, PPP1R15B, PPP2R2A, PPTC7, PRPF38B, PSMC2, PSMC3, PSMC3IP, PSMD3, PTBP1, PUM1, RABGGTB, RANBP17, RASSF1, RBM10, RBM33, RBM42, RELB, RELT, RFWD3, RIOK3, RNF10,
RNF138, RP11-343C2.11, RP5-1187M17.10, RRM2, RRP12, RSRC2, RYBP, SAFB, SAFB2, SARNP, SF1, SF3A1, SF3B1, SF3B2, SFPQ, SHC2, SLC12A7, SLC25A25, SLC2A1, SLC2A3, SLU7, SMC4, SMG1, SMG1P3, SMG1P5,
SMG9, SNHG32, SPAG9, SPTAN1, SQSTM1, SREK1, SRRT, SRSF11, SRSF7, STX3, STX5, SUZ12P1, SYT11, TAF1D, TAF4B, TCERG1, TENT4B, TFE3, TFG, TFRC, TNFAIP3, TNFRSF12A, TNFRSF9, TNPO1, TOP1,
TPM4, TPX2, TRIP6, TRIT1, UBR5, UHRF2, UPP1, USP11, USP15, USP36, USP39, WAC, WASF2, WASH7P, WASHC1, WDR26, WDR62, WHAMM, YEATS2, ZC3H7A, ZNF335, ZNF367, ZNF654, ZWINT, ZYX

Down-regulated or lower (250):
NHSL2, ZNF703, FRAT2, ZC3HAV1, POLR3H, IGFBP5, RBMXL1, SOX4, NUDT16, L3MBTL2, ID2, SMG8, RBM4B, APEX2, RNF34, MIS12, CCDC51, C2orf68, MYCN, MUM1, LAMB1, PSMD5, PAGR1, CENPB, COA7,
LRRC8D, HOXA11, SELENOP, KBTBD6, PARS2, PYM1, EID2, WNT5A, LIPA, NFE2L3, VCAN, ZC3H4, LRIG3, HOXD13, RFX5, CDKN2C, PPARA, NIF3L1, MBLAC2, RPP25L, ATG4C, TOR1A, MAD2L1BP, HNRNPA1, PEX12,
TMEM203, B3GALT6, GPRIN3, GCC1, HPS6, SAPCD2, TSHZ1, TRIM27, MSRB1, TASOR, METTL13, FZD4, CBR1, NR2F1, SOX11, FPGT, CLCN4, NREP, MTNAP1, IRS4, HDDC3, ITPRIPL1, GPANK1, VKORC1L1, ID4,
PPP1R26, ZNF747, TNFRSF10D, OXLD1, SOX12, THAP11, RNF146, HSPA1B, VPS18, PIGM, TRIB2, POP1, PPP1R10, ZBTB24, WDR89, EXO5, B4GAT1, CYP1B1, NSMCE3, ZNF518A, SLC35A5, DOLK, NADK2, CHAC1, OGDH,
MAT2A, ZNF22, CDX2, AKAP1, IMP3, UBL4A, DEPP1, GEMIN6, RP6-24A23.6, PAQR4, MYC, ERLIN2, TRMT5, KCTD12, MAGEF1, VPS33A, SCO2, RIOX1, MSX2, ZNF689, OGFR, ADAT1, COL4A6, RSAD1, CCNF,
FASTKD3, MOCS3, TXNIP, GTF2H5, MRPL57, DNAAF2, TKFC, VANGL1, FAM217B, SCAND3, TMEM127, FANCF, TRIM13, AGGF1, DARS2, SLC39A10, ANGEL2, SMIM15, LCMT2, BORA, PCDH10, LYRM7, ALDH1B1, PCMTD2, POU3F2,
TBCC, PUS7L, SHISA2, MARCHF8, CYP4V2, ADAMTS1, MAFB, SLITRK3, DIXDC1, PRDM13, PLPP6, ZNF526, SLC26A2, HAND1, RBM15B, MECOM, POU4F1, CEBPB, CCDC71L, DDX28, SENP8, IFIT5, MOGS, DCLRE1B, ZNF503,
MED18, DBF4, MTURN, HYAL2, CLP1, SLC7A11, KEAP1, SEPHS2, MON1B, ZBTB14, PYCR3, RBM12, EID1, MINPP1, CTSL, RIOX2, MRFAP1L1, H1-0, TOR1B, NDST2, C1orf74, INIP, OXSM, CPT2, CMTR2,
GEMIN4, FZD8, TSC22D3, HDHD3, MGAT2, CALCB, MMACHC, RHOB, PRR14L, TDP1, FAT4, POU3F3, PLAT, SNX33, INTS5, AMACR, AMOT, CIPC, HEY1, TMEM132E, SLIT2, GET1, RDH14, HSPA1A, RBBP9,
P3H4, BCDIN3D, JRK, PHF23, POLI, TRUB2, RGS16, CCDC8, KCNJ8, ATMIN, OPA3, YTHDF2, LRRC8C, DNAJC14, GPR161, TARS2, SRSF8, ATP6V0E1, SHQ1, SNX18, PSAT1, GSPT2, AMZ2, PRMT6, COG8
